Set: CPC006 SKMEL28 6H-curcubitacin i-10.0
Species: Homo sapiens
Database: Enrichr library LINCS L1000 Chem Pert
Set type: genes differentially expressed after treatment with a drug or compound
Resource: https://clue.io/

Up-regulated or higher (99):
- NR0B1 (nuclear receptor subfamily 0 group B member 1)
- ZP2 (zona pellucida glycoprotein 2)
- NSUN6 (NOP2/Sun RNA methyltransferase 6)
- DGCR11 (DiGeorge syndrome critical region gene 11)
- ZNRF4 (zinc and ring finger 4)
- MNAT1 (MNAT1 component of CDK activating kinase)
- BAP1 (BRCA1 associated deubiquitinase 1)
- PRB1 (proline rich protein BstNI subfamily 1)
- ZNF93 (zinc finger protein 93)
- ZC3H7B (zinc finger CCCH-type containing 7B)
- WASHC3 (WASH complex subunit 3)
- HOMER2 (homer scaffold protein 2)
- ZNF839 (zinc finger protein 839)
- P4HA2 (prolyl 4-hydroxylase subunit alpha 2)
- APOE (apolipoprotein E)
- CYP51A1 (cytochrome P450 family 51 subfamily A member 1)
- NOX4 (NADPH oxidase 4)
- ADCY2 (adenylate cyclase 2)
- CNOT8 (CCR4-NOT transcription complex subunit 8)
- SORBS3 (sorbin and SH3 domain containing 3)
- C5 (complement C5)
- ARHGAP35 (Rho GTPase activating protein 35)
- PDHX (pyruvate dehydrogenase complex component X)
- HNF4G (hepatocyte nuclear factor 4 gamma)
- PUDP (pseudouridine 5'-phosphatase)
- AMDHD2 (amidohydrolase domain containing 2)
- ANP32A (acidic nuclear phosphoprotein 32 family member A)
- TLCD3A (TLC domain containing 3A)
- SYNGR3 (synaptogyrin 3)
- CEP76 (centrosomal protein 76)
- CD44 (CD44 molecule (IN blood group))
- DICER1 (dicer 1, ribonuclease III)
- FBXO9 (F-box protein 9)
- CREB3L1 (cAMP responsive element binding protein 3 like 1)
- HAUS5 (HAUS augmin like complex subunit 5)
- ATP2B3 (ATPase plasma membrane Ca2+ transporting 3)
- UBQLN2 (ubiquilin 2)
- UTP14A (UTP14A small subunit processome component)
- CDC25B (cell division cycle 25B)
- NOS3 (nitric oxide synthase 3)
- PTK2B (protein tyrosine kinase 2 beta)
- MAIP1 (matrix AAA peptidase interacting protein 1)
- ARHGAP33 (Rho GTPase activating protein 33)
- GPR107 (G protein-coupled receptor 107)
- CCR9 (C-C motif chemokine receptor 9)
- TRIM13 (tripartite motif containing 13)
- BCLAF1 (BCL2 associated transcription factor 1)
- ATP2B1 (ATPase plasma membrane Ca2+ transporting 1)
- CCHCR1 (coiled-coil alpha-helical rod protein 1)
- TCERG1 (transcription elongation regulator 1)
- CAV2 (caveolin 2)
- CCL11 (C-C motif chemokine ligand 11)
- HSD17B11 (hydroxysteroid 17-beta dehydrogenase 11)
- PHGDH (phosphoglycerate dehydrogenase)
- CBLL1 (Cbl proto-oncogene like 1)
- FOXC2 (forkhead box C2)
- SIRT3 (sirtuin 3)
- ZRSR2 (zinc finger CCCH-type, RNA binding motif and serine/arginine rich 2)
- ATRAID (all-trans retinoic acid induced differentiation factor)
- E2F4 (E2F transcription factor 4)
- ATP11A (ATPase phospholipid transporting 11A)
- DERA (deoxyribose-phosphate aldolase)
- ASRGL1 (asparaginase and isoaspartyl peptidase 1)
- CCL25 (C-C motif chemokine ligand 25)
- ITPR1 (inositol 1,4,5-trisphosphate receptor type 1)
- ARL6IP1 (ARL6 interacting reticulophagy regulator 1)
- ADRA2A (adrenoceptor alpha 2A)
- CALM3 (calmodulin 3)
- AASS (aminoadipate-semialdehyde synthase)
- TJAP1 (tight junction associated protein 1)
- IGHM (immunoglobulin heavy constant mu)
- UBE2C (ubiquitin conjugating enzyme E2 C)
- LRPAP1 (LDL receptor related protein associated protein 1)
- CCDC59 (coiled-coil domain containing 59)
- FBXL12 (F-box and leucine rich repeat protein 12)
- CAPN10 (calpain 10)
- HEMK1 (HemK methyltransferase 1, mitochondrial release factors N(5)-glutamine)
- HAVCR1 (hepatitis A virus cellular receptor 1)
- ABCA5 (ATP binding cassette subfamily A member 5)
- HLF (HLF transcription factor, PAR bZIP family member)
- KRT10 (keratin 10)
- HSPH1 (heat shock protein family H (Hsp110) member 1)
- CDH3 (cadherin 3)
- SNHG20 (small nucleolar RNA host gene 20)
- REEP5 (receptor accessory protein 5)
- RBM15B (RNA binding motif protein 15B)
- BOP1 (BOP1 ribosomal biogenesis factor)
- ARHGEF3 (Rho guanine nucleotide exchange factor 3)
- POLE2 (DNA polymerase epsilon 2, accessory subunit)
- RAD50 (RAD50 double strand break repair protein)
- MELK (maternal embryonic leucine zipper kinase)
- DYNC1LI1 (dynein cytoplasmic 1 light intermediate chain 1)
- NR0B2 (nuclear receptor subfamily 0 group B member 2)
- ADH5 (alcohol dehydrogenase 5 (class III), chi polypeptide)
- ATG9A (autophagy related 9A)
- DTNA (dystrobrevin alpha)
- ACTG1 (actin gamma 1)
- AOC2 (amine oxidase copper containing 2)
- GPR31 (G protein-coupled receptor 31)

Down-regulated or lower (85):
AAK1, ADCY9, ADK, ADRA1A, AK2, ALDOA, ALPG, ANAPC5, ANK2, AOX1, AP2S1, APMAP, AQP1, ASGR2, ATP8B2, BCAT1, BEND5, BPIFA1, BRCA2, C6orf62, CACNB1, CANX, CCL22, CD27, CD3E,
CDC14B, CDKN1C, CDT1, CLCA2, CLEC1B, COX7A2, CRB1, CRY2, CTTN, CYP1A1, DCAF6, DHRS9, DIO1, ELAVL4, ENPP1, ETF1, FAM53B, FBXO11, GABBR1, GALR3, GCAT, GNA11, HLA-DRA, IDH1, IDH2,
IFT122, IGFBP6, IL16, IPO13, IREB2, KIAA0509, KRT31, LAMP2, LINC00574, MBNL2, NALF2, NAV2, NPEPL1, NRIP3, PCM1, PGM1, PPIA, PPP2R3C, PPP2R5D, PRDM16, REEP4, RPA1, RREB1, RRP1B, SERPINA6,
SPRED2, STAT5B, STX1A, SUV39H1, TALDO1, TANC2, TATDN2, TMEM230, TSPAN3, VCAN
